Organism: Homo sapiens
Source: Enrichr library RNAseq Automatic GEO Signatures Human
Set type: genes differentially expressed between conditions of a GEO RNA-seq study

Up-regulated or higher (250):
IQCN, IRAK1, VGLL4, RMND5A, SMIM19, ATP6V1B2, CYP4V2, LYRM9, STX3, C22orf46P, C1orf198, TSC22D3, PSEN2, VAT1, GOPC, RFTN2, KLF2, N4BP2L1, MSRB3, TNFRSF10D, ACE, F2RL1, ABL2, PCSK6, PPME1,
GJB2, ZNF12, SEMA4C, TMEM100, PHF10, BEND7, LTB4R, XIRP1, PLXNA4, SVIL, ACER2, ADAM12, MFAP3, IQSEC1, ZNF426, LAMP1, ARVCF, COQ8A, CAPN3, IL24, CLSTN3, DNHD1, IL20RB, MAFK, WDR37,
OTUD3, SLC46A3, PLSCR4, ZNF84, PIDD1, DDB2, C21orf91, PTPRK, KRT18, SLA, FAM217B, FBXO28, ANKRD10, ANKRD46, KBTBD11-OT1, FNDC3A, PLAT, FGF9, SLC30A1, KRT7, ZNF621, SLC30A7, TMBIM1, ACVR2B, GSTZ1,
CPA4, PTK2B, H1-10, ZDHHC20, CSGALNACT1, INPP5D, DKK2, TRAPPC2, DUSP6, TXNIP, ITGA10, CBX6, PGPEP1, KLHL15, METTL15, LPAR3, PLXNA2, TNFSF18, C17orf58, PC, SLC16A6, ABCB1, RAB22A, CNIH3, RAP2B,
BICD1, BMF, TMED5, NACC2, AGT, COMMD5, CUBN, CFAP44, STMN3, AP1G2, PRKCE, FSD1L, PLEKHH2, MST1, ZNF558, CLDN12, ATAD1, ZMAT3, MMP24OS, RO60, ZNF862, FGL2, PCMTD2, DPY19L4, AMDHD2,
AQP1, NHLRC3, CYP26B1, SNRK, RP11-343C2.9, SPATA18, AKAP6, FRMD8, AMMECR1, SLC26A2, SEPSECS, TMEM198, KLHL28, ATP6AP1L, PALLD, AGPAT3, TGFB2, NDUFC2, TNXB, SLC40A1, RBP5, AK3, MCTP2, TRIM66, ZBTB37,
ETS2, FNIP2, GAA, ARID5A, TRIM73, SRBD1, PLA2G4C, CFH, PCDHGB6, AREG, NFKBIL1, SLC23A3, DNAH1, ID3, LRRC32, CCNL2, PTPRH, CD69, PLEKHG1, ANKDD1B, KLF13, PDGFB, MFAP4, LRRN4CL, KIAA1217,
LNX1, TRIML2, D2HGDH, RECQL5, PI4K2A, THAP5, WHR1, CPT1B, ERG28, GSDMB, AFAP1L2, NEK11, PDE11A, MARCHF10, DNAJB2, IFNGR1, FAM13B, B3GALT5, EDNRB, APH1B, KBTBD8, OLR1, GPCPD1, MTHFR, NR5A2,
PNRC1, ZFTA, HS3ST3B1, PPM1L, LTBP2, ERMARD, NRAS, PNRC2, TIGAR, SLC2A11, EPHA4, ARHGAP18, SYNM, KANK2, TGM2, LRP3, GLCCI1, EVI2A, CREBRF, CCDC191, RP11-1023L17.1, KRT8, RPL32P29, ZNF281, FBXO32,
DACT1, CITED4, GDF15, KLC4, SPRY1, SCG2, KLF3, GASK1B, VPS4B, KLHL24, QRICH2, SVIP, CCDC68, TP53INP1, ODC1, ETNK1, ANKRD1, ELMOD2, ZNF460, ZNF441, SYNE2, CHFR, SLC2A3, ARL5B, PANK3

Down-regulated or lower (250):
BZW2, CCNY, USP46, PRRG1, RP11-382A20.3, CNOT9, MMP1, SEPTIN2, MOB1A, BMP2K, NPTX1, CPT1C, DIPK2A, NLGN2, CCBE1, MASP1, SCARB2, RAP2A, KCTD3, WASF1, F2RL2, OXSR1, PRSS12, TRABD2A, RHPN2,
ABHD5, AMZ2, GNAQ, LIPA, UBE3C, MDFIC, CD82, PTGR1, AR, CDR2L, ARL15, YES1, FGF2, FUCA2, MLEC, STK32B, SLC7A5, ELF4, NMD3, YWHAQ, MME, EPN2, SYTL2, ITGA2, PRKG1,
FZD6, DICER1, AKR1B1, AK5, PA2G4, MAP1A, VMA21, BTN3A2, DTX4, LOXL3, NECAP1, AC090094.1, SV2A, DNAAF9, CAPN5, SLC16A2, THSD4, ATP2B4, PKIA, PPIF, PNPO, CELF2, CAPN1, RNF157, CLIP3,
SMC4, PANX1, WASF3, NCEH1, NF2, POPDC3, MBOAT2, PTGER2, PSMB8, NID1, AFAP1L1, APPL1, CD109, CASP3, MCFD2, BMPR2, AP2B1, B4GAT1, TBX5, NRIP3, MTMR4, LAYN, ABCC3, SHC3, MRPL19,
PLOD2, SNTB2, CSF1, SLC16A7, C6orf89, TACC1, HSD17B12, MXRA5, VDAC3, DENND1B, ANO6, VSTM4, TMEM131L, C1QTNF1, OSTM1, CHCHD3, KAT2B, DYNLT3, TMEM181, IGFBP5, COL5A2, ATP5F1C, RAB31, VEGFC, SYT11,
KLHL42, ANAPC1, LIN7C, CREB3L1, BPNT2, CDK6, HEG1, COL4A1, ACP3, IPMK, SERPINB2, PPP4R4, SORL1, KATNAL1, MID1, NDST1, SSC5D, CLDND1, TENM3, TPX2, KLHL36, MYPN, C12orf75, LARS2, RMDN3,
SNX18, ZXDB, PIK3C2A, SZRD1, ARSB, MBNL2, RASSF3, UBE2V1, SNAI2, BASP1, GPX1, TVP23B, ASPH, TNC, ISCA2, GJC1, SSPN, ARSJ, APBA2, TGFBR2, ITGAV, BAALC, CREBL2, MSN, GALNT1,
COL3A1, CD248, ITGA5, MAGI2, FKRP, G0S2, ATP5IF1, CEP20, DLC1, PRRX1, LIFR, PGM3, RBMS3, DDAH1, CSPG4, PAK1, GNG10, LAMB3, CMTM4, PCDHGC3, GPX4, NQO1, TMED10, GLIPR1, TOMM22,
GM2A, PTGS1, GTF3C2, BICD2, RGS20, BTBD1, ECE1, HMGA2, IL12A, SNX4, ANO4, ITGB3, NCSTN, UGGT1, ITGA3, OAF, CSRP1, PLPP3, SPOCD1, ANAPC13, LIX1L, ZBED6, GNPTAB, APCDD1L, PDK1,
CLMP, BACE1, CAMK2N1, PGRMC1, INPP4B, RNF150, RAB10, CPD, KITLG, TMOD2, SMAP2, TTYH3, PEAK1, GREM1, TICAM2, NLN, SHROOM3, MDGA2, SCARA3, TGOLN2, PEA15, DSEL, EFEMP1, SYNPO, NOTCH2

Gene list: Read-Through Convergent Protein-Coding H2A GSE85083 1
Study: GSE85083
